# NR2C2 knockdown 96h A549

Organism: Homo sapiens
Source: Enrichr library L1000 Kinase and GPCR Perturbations
Set type: genes differentially expressed after knockdown, knockout, mutation or overexpression of the named gene
Resource: https://clue.io/

Up-regulated or higher (300):
CACNA1B, NPHP1, TP53AIP1, NPY2R, B3GALT5, FUT9, GRIN1, TLE1, CACNA1F, PCSK7, SGK2, KHSRP, CISD1, DTX2P1-UPK3BP1-PMS2P11, BTNL2, ZNF480, FRYL, SRF, GABRQ, ZNF197, KIF3C, FAM13C, PRDM2, KIAA1661, ZNF112,
GPR75, ZNF134, ZNF84, GOSR2, OR12D2, TAX1BP3, MAPRE3, H4C4, RNASEH1, PAPOLA, LMNA, TSSK2, MYCT1, ADAM18, TNR, RAB40A, CRYBG2, TPM1, RBM34, ZNF484, MED25, ZPR1, LYPLA2, ZNF222, PVT1,
TP73, NUDC, BRD4, FGF23, PKD2L2, HIF1AN, KRT38, ZNF79, HHAT, CCDC82, ZPR1P1, CC2D1A, ST8SIA3, EDC3, IDUA, MYL4, EPS15L1, GCNT4, DNM1, OSBPL7, PLD2, GDAP2, TNN, PLA2G2F, TAF1C,
SLC25A4, SNAPC4, RNMT, VPS41, ZNF225, ATAT1, PDC, GOSR1, SLC6A9, PML, PBOV1, AAK1, RXRB, PFN1, UNC93A, BFSP2, PRKAR1B, TSC22D2, UBTF, REXO4, IL10, CPLANE2, IL4R, MED27, HNF4G,
TRAV8-3, DUSP21, ZNF235, ZNF550, KCNB1, DNAAF8, GAL3ST1, KCNIP2, INTS15, CD2BP2, DGKE, MTMR8, EHMT2, RING1, ZNF549, ACHE, RNF216, ARL4D, C1orf50, MYBBP1A, DRG2, EXTL3, H2AP, PREX2, MAST2,
SUGP1, ENTREP2, KDM4A, LOC257152, EPS8L1, LIMK2, PRO2964, CFAP410, LIMK1, CIZ1, PDCD2, TRIM3, PTPN21, OVOL1, RNF40, P2RX2, CCKAR, RRN3P1, FSCN2, ZBTB7A, PTGDR, SCARB1, RAB7A, NUP214, FBXW10B,
KRT76, MAP3K11, ATF7IP2, DRD2, MAPK11, MMP27, RAD54L2, BTBD7, GPR12, CHRNA1, PCDHGA3, ZNF460, GAB1, MLXIP, PDE12, DPY19L1P1, UNC5B, ERCC2, PSME3IP1, ADD2, SPEG, ZER1, ZNF419, OPRD1, KIF2A,
GDNF, USP5, ZNF813, FOXE3, PMS2P4, ARL2BP, ZFTRAF1, GPR15, KRT37, SIDT1, ZNF132, EGF, ADRA1A, LATS1, SNAI1, ZFP36, GPR31, KDM4C, VPS11, DOCK6, H2AC4, HOXB8, NRSN2, CRYBA4, PSORS1C1,
ACR, RABGAP1, EPM2A, OR1F2P, TMEM222, LOC100131532, H2BC10, FLJ13224, BPY2, PHLDB1, ARHGAP1, DLC1, CSNK1E, STAP2, TTLL1, ACTL6B, PRPF31, GRK4, PGAM1, PCDHB1, IFT54, AFAP1, CRTC1, ASCL3, NKX2-5,
GRIN2B, LRRN2, ZNF75D, TEK, BTRC, KIF26B, NR2F6, GSG1, DTX3, GTF2E2, ONECUT1, ZNF614, ST20, VPS45, YY2, HES2, ABTB2, CHMP1A, TP53, PKNOX1, TAOK2, DAB1, JMJD6, PYGO1, H2BC4,
VPS13B, PXN, WDR46, MCPH1, ZNF324B, ECE2, MYF5, GUCY2F, ZNF749, NSG2, VIPR2, RPS6KA6, KCNC4, DHX34, RAPSN, ARHGEF12, NCR2, CPSF4, ZNF324, DDX42, TBC1D22A, URB1, SLC38A7, GDF11, PDGFB,
PCYT1A, ZNF556, PAFAH2, PCDHGA1, PCDHA2, NRG1, SSTR4, PSME3, SHISAL1, SHPK, ZNF444, ZFP64, H1-6, KRTAP1-1, TSPAN2, MTHFSD, ATP6V0A1, CNTNAP3B, MAGEC3, PCDHB17P, ZNF407, CAMKV, EIF4G3, C6orf47, ZNF155

Down-regulated or lower (299):
FEN1, JTB, HTR7P1, RUNX2, CORT, AUNIP, KCNA4, RPSA, POLR3F, ARPP19, PDE11A, GPR25, TSFM, MAPK4, SIK2, CNKSR2, RPS2, SLC24A1, PLK4, PHF24, ATXN8OS, ATAD5, CDC25A, CDC23, HTR7,
PIK3R4, ATP11A, MASP1, DYNC1I1, STIL, MBL1P, RPL9, SBSPON, TRMO, TRIM17, FCGR1A, HBP1, DCLK2, FAM186A, INCENP, RPS3A, TIMELESS, SPG21, RPL41, TNFRSF11B, ANKHD1, RBM19, DDO, NIN, RPS27,
OTUD7B, IL11, TMEM212, NFKBIB, DDX28, F10, MED18, S100A6, RPS13, MAP2K7, MXD3, RPLP1, CTNNA1, SCAND2P, XRCC6, NYX, ZCWPW1, FOXB1, PCIF1, ZNF236, MAP7D3, GABRR2, PAX3, F11, PEX12,
NCAPG2, FANCA, QRICH1, NFX1, TCP10L, TMED10, TROAP, TAF6L, PKMYT1, SNAPC5, TBC1D29P, STAMBP, HTR6, RPS10, EXO1, IQCH, KCND1, FAABTP, XPNPEP2, PBRM1, CCDC70, RBL1, OPRL1, TMEM94, SEC23B,
PKD2L1, PSMC3IP, PPIAL4A, PPIG, KIF24, CACNA1I, HROB, SCIN, SPACA1, PTPRS, SMIM8, ERCC6L, PRKAA2, ZBTB7C, RBMY2FP, GJB5, NKX2-8, FOXD2, SUV39H1, ASIC3, PCMT1, IKZF4, TTC21B, CDK1, KCNJ14,
CEP152, TPSD1, AURKB, ATXN3L, POU3F4, NUCB2, PPIA, NCAPG, ATP2B3, USP49, ERBB3, RPL4, NDST4, CSE1L, MBD2, CNTN6, GRIK2, TLX2, LRRC20, SUMO2, MLN, SLC12A4, SMO, ZNF335, LOC400084,
CPNE6, TEDC2, CEP135, NUP98, NECTIN1, PHC3, SH3BP2, LINC01587, MTA2, NKX6-1, NR6A1, PRORP, TRPC3, CCT8L2, SFI1, SLC34A1, PEX13, SHBG, LINC00472, KDM4D, CASP9, ADCY10, DLX4, HFE, ARID4A,
S1PR4, TTTY2, SSR1, PCYT1B, HSF2, SLC22A6, SYNGR1, ZNF467, PLA2G3, GPATCH8, OR2S2, TRMT9B, FSHR, MTO1, RPS24, SPAG5, PRSS23, SNN, ATP6V0A2, CSNK1G1, XRCC2, RPS12, H1-1, ZNF770, CDY1,
RAD51, ADRB1, GPR22, QPCTL, GPR32, STX2, DCAF15, VPS13A, TBPL1, IFT25, COL4A3, NUSAP1, RPS15A, DNAJA3, FANCC, PIGO, FAM224A, LINC00474, CDKN2D, PSME2, F2RL3, CENPF, BTN2A3P, NCAPH, RHEB,
SIRT5, PDX1, HAUS5, FIRRM, TEX41, FOXRED2, HJURP, POLG2, MIA2, LOC100128640, CEP43, ACSL6, CCDC28A, RPS18, GDF9, PHF20, KSR1, ARK2N, TFDP3, KIR3DX1, GRK1, TRAIP, ACOX1, ANXA7, NFKB2,
E2F1, BLTP3B, GAPDH, LRPAP1, LOC647070, ITSN1, ALPI, MCM10, ORC6, PRKAG2, RNFT1, CRYBA1, HMG20B, KCNAB3, CCDC87, CHTOP, RPN1, ASB4, FCHO1, RPL14, NPFFR1, CNGB1, AURKA, TRPC7, SPPL2B,
RPL32, DCAF1, AGFG2, CFAP74, ZSWIM1, SLC18A3, ARHGAP5, PIAS1, NEIL3, CDC25C, DTNB, MGAT1, IL27RA, RABL6, IARS2, SLCO5A1, RPL21, C3orf18, MCF2, TIMM50, UBA3, CHAF1A, NEUROG3, BUB1
